Organism: Homo sapiens
Source: Enrichr library LINCS L1000 Chem Pert
Set type: genes differentially expressed after treatment with a drug or compound
Resource: https://clue.io/

Up-regulated or higher (46):
VAT1, AKR1C1, MAP7, GALNT12, TRAF5, PCK2, MYO10, LY96, WIPI1, AKR1C2, PELI1, AUTS2, CBS, SLC67A1, AKR1C3, GARS1, ALDOB, RRAGD, APOD, CPA3, GSE1, HMGCS2, DDIT4, SEL1L3, AARS1,
MBP, YTHDF1, PLEKHM1, FAM107A, STK10, SH3YL1, FTH1, AKR1B10, MTHFD2, CAST, EIF4EBP1, FAS, IKBKB, GPM6A, HTATIP2, PFN2, AQP1, ASAH1, SLC7A11, UGDH, N4BP2L2

Down-regulated or lower (67):
- ACP3 (acid phosphatase 3)
- BNIP3 (BCL2 interacting protein 3)
- CA9 (carbonic anhydrase 9)
- CALR (calreticulin)
- CCN1 (cellular communication network factor 1)
- CCN2 (cellular communication network factor 2)
- CDKN2C (cyclin dependent kinase inhibitor 2C)
- CITED2 (Cbp/p300 interacting transactivator with ED-rich tail 2)
- CNN3 (calponin 3)
- COL1A1 (collagen type I alpha 1 chain)
- COL1A2 (collagen type I alpha 2 chain)
- COL4A2 (collagen type IV alpha 2 chain)
- COL6A3 (collagen type VI alpha 3 chain)
- CST6 (cystatin E/M)
- CXCL8 (C-X-C motif chemokine ligand 8)
- DEGS1 (delta 4-desaturase, sphingolipid 1)
- EFEMP1 (EGF-like fibulin extracellular matrix protein 1)
- EFNA1 (ephrin A1)
- FDFT1 (farnesyl-diphosphate farnesyltransferase 1)
- GJA1 (gap junction protein alpha 1)
- HACD3 (3-hydroxyacyl-CoA dehydratase 3)
- HLA-DQB1 (major histocompatibility complex, class II, DQ beta 1)
- HMGCR (3-hydroxy-3-methylglutaryl-CoA reductase)
- HMGCS1 (3-hydroxy-3-methylglutaryl-CoA synthase 1)
- HOXB6 (homeobox B6)
- HSPA1A (heat shock protein family A (Hsp70) member 1A)
- ID3 (inhibitor of DNA binding 3)
- IDI1 (isopentenyl-diphosphate delta isomerase 1)
- KCTD12 (potassium channel tetramerization domain containing 12)
- KIF20A (kinesin family member 20A)
- KRT14 (keratin 14)
- KRT17 (keratin 17)
- LEF1 (lymphoid enhancer binding factor 1)
- MKI67 (marker of proliferation Ki-67)
- MMD (monocyte to macrophage differentiation associated)
- MSMO1 (methylsterol monooxygenase 1)
- NELL2 (neural EGFL like 2)
- NPTX1 (neuronal pentraxin 1)
- NREP (neuronal regeneration related protein)
- NVL (nuclear VCP like)
- P3H2 (prolyl 3-hydroxylase 2)
- PDLIM4 (PDZ and LIM domain 4)
- PLK1 (polo like kinase 1)
- PLOD2 (procollagen-lysine,2-oxoglutarate 5-dioxygenase 2)
- PRDX2 (peroxiredoxin 2)
- PRKAR2B (protein kinase cAMP-dependent type II regulatory subunit beta)
- RBPMS (RNA binding protein, mRNA processing factor)
- S100A2 (S100 calcium binding protein A2)
- SELENBP1 (selenium binding protein 1)
- SFN (stratifin)
- SLC2A3 (solute carrier family 2 member 3)
- SMC4 (structural maintenance of chromosomes 4)
- SMTN (smoothelin)
- SOX4 (SRY-box transcription factor 4)
- SQLE (squalene epoxidase)
- STC1 (stanniocalcin 1)
- TBX3 (T-box transcription factor 3)
- TGFBI (transforming growth factor beta induced)
- TGFBR2 (transforming growth factor beta receptor 2)
- TM4SF1 (transmembrane 4 L six family member 1)
- TM7SF2 (transmembrane 7 superfamily member 2)
- TMEM45A (transmembrane protein 45A)
- TNFSF10 (TNF superfamily member 10)
- TUBA1A (tubulin alpha 1a)
- VCAN (versican)
- VSNL1 (visinin like 1)
- YWHAE (tyrosine 3-monooxygenase/tryptophan 5-monooxygenase activation protein epsilon)

Gene list: LJP005 HEPG2 24H-pelitinib-3.33
